# Azithromycin (hydrate)_PANC-1

Organism: Homo sapiens
Source: Harmonizome dataset Tahoe Therapeutics Tahoe 100M Perturbation Atlas
Set type: drug perturbation
Association: gene-drug perturbation associations by differential expression of gene following drug perturbation
Measurement: gene expression by RNA-seq

Azithromycin (hydrate) perturbation in PANC-1 cell line (Tahoe Therapeutics)

Increased expression (100):
- AKAP12 (A-kinase anchoring protein 12)
- HSP90AB1 (heat shock protein 90 alpha family class B member 1)
- ZFP36 (ZFP36 zinc finger CCCH-type)
- ERRFI1 (ERBB receptor feedback inhibitor 1)
- WWTR1 (WW domain containing transcription regulator 1)
- ITGA2 (integrin subunit alpha 2)
- RPS12 (ribosomal protein S12)
- PLOD2 (procollagen-lysine,2-oxoglutarate 5-dioxygenase 2)
- KTN1 (kinectin 1)
- UACA (uveal autoantigen with coiled-coil domains and ankyrin repeats)
- JMJD1C (jumonji domain containing 1C)
- NPM1 (nucleophosmin 1)
- GPRC5A (G protein-coupled receptor class C group 5 member A)
- RPS2 (ribosomal protein S2)
- FNDC3B (fibronectin type III domain containing 3B)
- VMP1 (vacuole membrane protein 1)
- PITPNC1 (phosphatidylinositol transfer protein cytoplasmic 1)
- HNRNPU (heterogeneous nuclear ribonucleoprotein U)
- TM4SF1 (transmembrane 4 L six family member 1)
- SQSTM1 (sequestosome 1)
- TBC1D8 (TBC1 domain family member 8)
- BIRC3 (baculoviral IAP repeat containing 3)
- HSPD1 (heat shock protein family D (Hsp60) member 1)
- TXNRD1 (thioredoxin reductase 1)
- SMAD3 (SMAD family member 3)
- EIF3A (eukaryotic translation initiation factor 3 subunit A)
- HSP90AA1 (heat shock protein 90 alpha family class A member 1)
- ASPH (aspartate beta-hydroxylase)
- PTP4A2 (protein tyrosine phosphatase 4A2)
- RPS6 (ribosomal protein S6)
- ARRDC3 (arrestin domain containing 3)
- ELL2 (elongation factor for RNA polymerase II 2)
- MKI67 (marker of proliferation Ki-67)
- RPLP2 (ribosomal protein lateral stalk subunit P2)
- NAP1L1 (nucleosome assembly protein 1 like 1)
- CSNK1A1 (casein kinase 1 alpha 1)
- KIF5B (kinesin family member 5B)
- P4HA1 (prolyl 4-hydroxylase subunit alpha 1)
- DGKD (diacylglycerol kinase delta)
- CENPF (centromere protein F)
- LRRFIP1 (LRR binding FLII interacting protein 1)
- PRRC2C (proline rich coiled-coil 2C)
- BNIP3 (BCL2 interacting protein 3)
- ANKRD11 (ankyrin repeat domain 11)
- ATRX (ATRX chromatin remodeler)
- SET (SET nuclear proto-oncogene)
- DSTN (destrin, actin depolymerizing factor)
- NFE2L2 (NFE2 like bZIP transcription factor 2)
- STAT3 (signal transducer and activator of transcription 3)
- GOLGA4 (golgin A4)
- EPRS1 (glutamyl-prolyl-tRNA synthetase 1)
- NFAT5 (nuclear factor of activated T cells 5)
- RPS8 (ribosomal protein S8)
- TMEM41B (transmembrane protein 41B)
- SEPTIN7 (septin 7)
- NFE2L1 (NFE2 like bZIP transcription factor 1)
- YWHAQ (tyrosine 3-monooxygenase/tryptophan 5-monooxygenase activation protein theta)
- BAIAP2L1 (BAR/IMD domain containing adaptor protein 2 like 1)
- DSCAM (DS cell adhesion molecule)
- STAT1 (signal transducer and activator of transcription 1)
- TPR (translocated promoter region, nuclear basket protein)
- PDIA3 (protein disulfide isomerase family A member 3)
- ARID4B (AT-rich interaction domain 4B)
- CANX (calnexin)
- KDM2A (lysine demethylase 2A)
- SUPT5H (SPT5 homolog, DSIF elongation factor subunit)
- ERO1A (endoplasmic reticulum oxidoreductase 1 alpha)
- PNISR (PNN interacting serine and arginine rich protein)
- DNAJC5 (DnaJ heat shock protein family (Hsp40) member C5)
- ITGAV (integrin subunit alpha V)
- FBL (fibrillarin rRNA 2'-O-methyltransferase)
- DDIT4 (DNA damage inducible transcript 4)
- ANXA2 (annexin A2)
- ATP1B3 (ATPase Na+/K+ transporting subunit beta 3)
- EPAS1 (endothelial PAS domain protein 1)
- IRAK2 (interleukin 1 receptor associated kinase 2)
- RPS3 (ribosomal protein S3)
- CALM2 (calmodulin 2)
- OGA (O-GlcNAcase)
- ANKRD12 (ankyrin repeat domain 12)
- ANGPTL4 (angiopoietin like 4)
- ANO6 (anoctamin 6)
- CD55 (CD55 molecule (Cromer blood group))
- ZNF292 (zinc finger protein 292)
- YWHAE (tyrosine 3-monooxygenase/tryptophan 5-monooxygenase activation protein epsilon)
- MSN (moesin)
- RSL1D1 (ribosomal L1 domain containing 1)
- NIPBL (NIPBL cohesin loading factor)
- RPL21 (ribosomal protein L21)
- CCDC88A (coiled-coil and HOOK domain protein 88A)
- PRPF40A (pre-mRNA processing factor 40A)
- FXR1 (FMR1 autosomal homolog 1)
- EIF4B (eukaryotic translation initiation factor 4B)
- TOP2A (DNA topoisomerase II alpha)
- BIRC2 (baculoviral IAP repeat containing 2)
- GCNT2 (glucosaminyl (N-acetyl) transferase 2 (I blood group))
- KMT2A (lysine methyltransferase 2A)
- XPO1 (exportin 1)
- MATR3 (matrin 3)
- ARIH1 (ariadne RBR E3 ubiquitin protein ligase 1)

Decreased expression (100):
- KCNMA1 (potassium calcium-activated channel subfamily M alpha 1)
- TMSB10 (thymosin beta 10)
- VIM (vimentin)
- SLC35F3 (solute carrier family 35 member F3)
- THSD4 (thrombospondin type 1 domain containing 4)
- HSPG2 (heparan sulfate proteoglycan 2)
- ACTN4 (actinin alpha 4)
- TNS3 (tensin 3)
- VCL (vinculin)
- TRIO (trio Rho guanine nucleotide exchange factor)
- EGR1 (early growth response 1)
- KCNQ5 (potassium voltage-gated channel subfamily Q member 5)
- EEPD1 (endonuclease/exonuclease/phosphatase family domain containing 1)
- SDK1 (sidekick cell adhesion molecule 1)
- LOC112694756 (uncharaterized LOC112694756)
- ZCCHC7 (zinc finger CCHC-type containing 7)
- ATG7 (autophagy related 7)
- CTSD (cathepsin D)
- RPL35A (ribosomal protein L35a)
- EGFR (epidermal growth factor receptor)
- HIVEP3 (HIVEP zinc finger 3)
- SCD (stearoyl-CoA desaturase)
- HMGA2 (high mobility group AT-hook 2)
- FLNA (filamin A)
- AHNAK (AHNAK nucleoprotein)
- UAP1 (UDP-N-acetylglucosamine pyrophosphorylase 1)
- TMEM123 (transmembrane protein 123)
- SERPINE1 (serpin family E member 1)
- HSPA5 (heat shock protein family A (Hsp70) member 5)
- NAV2 (neuron navigator 2)
- AKT2 (AKT serine/threonine kinase 2)
- HMGA1 (high mobility group AT-hook 1)
- COL18A1 (collagen type XVIII alpha 1 chain)
- NHSL1 (NHS like 1)
- ARHGAP26 (Rho GTPase activating protein 26)
- RNF213 (ring finger protein 213)
- POTEF (POTE ankyrin domain family member F)
- UBASH3B (ubiquitin associated and SH3 domain containing B)
- RNF220 (ring finger protein 220)
- ATM (ATM serine/threonine kinase)
- MCL1 (MCL1 apoptosis regulator, BCL2 family member)
- RPS24 (ribosomal protein S24)
- L1CAM (L1 cell adhesion molecule)
- PFN1 (profilin 1)
- P4HB (prolyl 4-hydroxylase subunit beta)
- ATP5F1B (ATP synthase F1 subunit beta)
- ASAP1 (ArfGAP with SH3 domain, ankyrin repeat and PH domain 1)
- CMIP (c-Maf inducing protein)
- SUPT3H (SPT3 homolog, SAGA and STAGA complex component)
- ZNF546 (zinc finger protein 546)
- DNAH5 (dynein axonemal heavy chain 5)
- MSRB3 (methionine sulfoxide reductase B3)
- RASAL2 (RAS protein activator like 2)
- BSG (basigin (Ok blood group))
- PMM2 (phosphomannomutase 2)
- ZNF407 (zinc finger protein 407)
- SLC39A11 (solute carrier family 39 member 11)
- NPAS2 (neuronal PAS domain protein 2)
- DOCK1 (dedicator of cytokinesis 1)
- RAD51B (RAD51 paralog B)
- MTCL1 (microtubule crosslinking factor 1)
- WDR27 (WD repeat domain 27)
- MTHFD1L (methylenetetrahydrofolate dehydrogenase (NADP+ dependent) 1 like)
- SPDYA (speedy/RINGO cell cycle regulator family member A)
- SPINT2 (serine peptidase inhibitor, Kunitz type 2)
- SND1 (staphylococcal nuclease and tudor domain containing 1)
- THSD7A (thrombospondin type 1 domain containing 7A)
- MORF4L2 (mortality factor 4 like 2)
- PSMC4 (proteasome 26S subunit, ATPase 4)
- CARD18 (caspase recruitment domain family member 18)
- COMMD10 (COMM domain containing 10)
- PTMA (prothymosin alpha)
- LAMA5 (laminin subunit alpha 5)
- INTS6 (integrator complex subunit 6)
- S100A6 (S100 calcium binding protein A6)
- TUBB (tubulin beta class I)
- EIF3K (eukaryotic translation initiation factor 3 subunit K)
- KRT8 (keratin 8)
- PPP6R3 (protein phosphatase 6 regulatory subunit 3)
- TANC2 (tetratricopeptide repeat, ankyrin repeat and coiled-coil containing 2)
- SEPTIN9 (septin 9)
- CD109 (CD109 molecule)
- ARHGEF28 (Rho guanine nucleotide exchange factor 28)
- UBC (ubiquitin C)
- SRSF1 (serine and arginine rich splicing factor 1)
- PKM (pyruvate kinase M1/2)
- HNRNPL (heterogeneous nuclear ribonucleoprotein L)
- RPS5 (ribosomal protein S5)
- RLIM (ring finger protein, LIM domain interacting)
- LARP4B (La ribonucleoprotein 4B)
- HDAC4 (histone deacetylase 4)
- SAMD4A (sterile alpha motif domain containing 4A)
- NALCN (sodium leak channel, non-selective)
- PRKCA (protein kinase C alpha)
- SEC61A1 (SEC61 translocon subunit alpha 1)
- EXOC4 (exocyst complex component 4)
- SHANK2 (SH3 and multiple ankyrin repeat domains 2)
- DIAPH2 (diaphanous related formin 2)
- MYL12B (myosin light chain 12B)
- FNIP1 (folliculin interacting protein 1)
